# Amiloride

Organism: Homo sapiens
Source: Enrichr library LINCS L1000 Chem Pert Consensus Sigs
Set type: genes differentially expressed after treatment with a drug or compound
Resource: https://maayanlab.cloud/sigcom-lincs/#/Download

Up-regulated or higher (244):
ACAT2, ACD, ADAM10, ADIRF, AHCY, AHR, AK4, AKR1C3, ALCAM, ALDOA, ANXA2, APBB2, APOL1, AQP1, ARHGEF3, ARPC4, ARPP19, ASCL1, B3GALNT1, BCAT1, BID, CAPG, CAPNS1, CARHSP1, CASP2,
CCK, CCL20, CCNB2, CCND1, CCNF, CCNG1, CD83, CDH2, CDKN1B, CFB, CHCHD2, CHL1, CHN1, CLDN10, CLU, CNOT4, COBLL1, COL8A1, COMT, COX7B, CRIP1, CRIP2, CST3, CST7, CXCL1,
CXCL6, CYBA, CYBRD1, CYP4B1, CYTL1, DALRD3, DAXX, DBI, DCUN1D1, DCXR, DEFB1, DHCR24, DHRS9, DOK5, DRC9, EAPP, EBAG9, EFHD1, EHF, EIF2S3, EIF3K, EIF4A3, ERBB4, ESRP1, EYA2,
FAM107A, FGFR3, FKBP5, FLNA, FMR1, FOLR1, FZD6, GALNT14, GALNT3, GAS1, GASK1B, GATM, GCA, GJA1, GLUD1, GNAI1, GNAS, GNG4, GPER1, GPI, GSTM3, GTF2H5, HAT1, HIPK3, HMGCS1,
HPGD, HS3ST1, HSPA8, HSPE1, IDI1, IFITM1, IFITM2, IFITM3, IGFBP2, IGFBP4, IKZF1, IRX5, ITGB6, JPT1, KCNE4, KCNJ16, KRT19, LAGE3, LASP1, LEPR, LGALS1, LIPT1, LMCD1, LOX, LRIF1,
LSM1, LSM2, LSM3, LY86, MAMLD1, MECOM, MFF, MLF1, MMP3, MRPL18, MRPL49, MSMO1, MUC5AC, MYBL2, MYRF, NEBL, NIF3L1, NKX3-1, NME4, NMI, NPTX2, NQO1, NUDT3, NUSAP1, NXT2,
ODAM, OLFM1, PAH, PDCD10, PDE4B, PDZK1, PEG3, PFN2, PGAM1, PIR, PKM, PKP4, PLEKHF2, PLK1, PLPPR1, PLSCR1, POLR2I, PPDPF, PPP1CA, PPP1R3C, PRKACB, PROM1, PSAT1, PTH2R, RAB23,
RBBP4, RELN, RHOB, RNASET2, RPL14, RPL39L, RSL24D1, S100A2, SAP30, SATB2, SCARA3, SELENOT, SET, SF3A2, SLC12A1, SLC15A2, SLC25A5, SLC27A2, SLC2A4RG, SLC35A3, SLC39A4, SLC44A4, SLC7A8, SORD, SOSTDC1,
SOX9, SP3, SPAG16, SRC, SSBP2, SST, STARD7, STC1, STEAP1, STK26, STXBP2, SUMO3, TAB2, TBCB, TBL1XR1, TGFBR2, TGFBR3, THBS1, TLK1, TM4SF1, TMEM47, TMOD3, TNC, TNF, TNFSF10,
TOB1, TOMM22, TOX3, TPM4, TRIB2, TUBB, TXNDC9, UBQLN2, UGCG, UNC119B, UPK1B, URI1, VBP1, VCAM1, WFDC2, WNT5A, WSB2, WT1, YWHAH

Down-regulated or lower (245):
A2M ABCA5 ABCA8 ABCC10 ACADVL ACSL1 ACSL5 ACTG2 ADAT1 ADGRF5 ADM AMIGO2 AMPD3 ANGPTL2 AQP3 ARG2 ATF3 BEX3 BMP2 BTBD3 BTNL8 C4BPA CA12 CALML3 CARD10
CAST CCDC86 CCL5 CD14 CD163 CD55 CD8A CDA CDC25B CDH17 CELF1 CHAC1 CHI3L1 CHPF2 CHST12 CHST2 CIAO3 CILP CKAP4 CKM CLC COQ8A CPM CRISP3 CRISPLD2
CSRP1 CTSD CUX1 CXCL9 CYP27B1 DDIT3 DDX21 DDX42 DIPK1A DLC1 DMXL2 DNMBP DOCK9 DPM3 DUOX1 ECM1 EDEM1 EDN3 EFNA1 EGR1 EGR2 ENTPD4 EXT1 F2RL1 FAM13A
FBLN1 FBXW12 FBXW7 FGA FGG FKBP11 FLT1 FOXJ3 FZD2 G0S2 GAS7 GATA2 GDF15 GEM GIMAP4 GLRX2 GRK5 GUSB GZMA HBEGF HLA-DQA1 HOPX HSPA1A HYOU1 ID3
IER2 IGF1 IGFBP6 IKBKE IL7R INHBA ITGB1 JAM3 JCHAIN KCNJ2 KLF5 KLHL3 KLHL41 KRT15 LAMA4 LCK LEF1 LONP1 LXN LY96 MCL1 MCOLN1 MET MICALL2 MID1
MME MMP2 MMP9 MNT MOSPD1 MPP1 MTF2 MTUS1 MUC2 MUC5B MYH10 MYLK MZB1 NBPF10 NELL2 NOTCH1 NOTCH2NLA NPC1 NUDT9 NVL OLFM4 ORM1 P3H2 PACSIN2 PAGE4
PAMR1 PAPSS2 PBXIP1 PCDH9 PCSK5 PDLIM5 PFKM PHACTR2 PHLDA2 PHYH PIEZO2 PLA2G2A PLEKHM1 PLN PLXDC1 PMM2 POU2AF1 PTCH1 PTGDR PTP4A3 PTPRE PXDN RAPGEF2 RBM26 REEP1
REXO2 RFTN1 RGCC RGL1 RGS16 RGS5 RHOBTB3 RNF24 RRBP1 RTN1 RUFY3 S100A8 SCD5 SCGB1D2 SCGB2A1 SEMA3F SERPINA1 SFRP1 SFRP4 SFTPB SHC1 SIL1 SLC26A2 SLC2A3 SLC7A1
SLIT2 SLPI SNAI2 SOD2 SPG7 SPINK1 SPRY1 STX1A TACC1 TACC2 TAGLN TAOK3 TAX1BP3 TCF7 TFF3 TIE1 TIMM22 TIMP3 TLE4 TMEM131L TMEM158 TMEM165 TNFRSF10B TNFRSF17 TNFSF4
TPPP3 TRIB3 TSPAN5 TTC17 UGDH VAMP5 VEGFA VPS16 WASHC4 WBP4 WDR13 WDR45 WSB1 ZBTB20 ZEB1 ZNF160 ZNF211 ZNF586 ZNF91 ZSCAN18
